# PHCCC

Organism: Homo sapiens
Source: Enrichr library LINCS L1000 Chem Pert Consensus Sigs
Set type: genes differentially expressed after treatment with a drug or compound
Resource: https://maayanlab.cloud/sigcom-lincs/#/Download

Up-regulated or higher (248):
APOBEC3B BST2 KLRK1 GABRE PDGFD BCAP31 IL6R SOX9 ABCA8 LGALS1 STAP2 THOC6 DOCK10 NPY1R FAM117A RBPMS FBN2 SLC24A3 TARDBP PLCB3 MBP DENND5A LIMCH1 PIK3R1 LRIG1
CLSTN2 HNRNPH3 GBP1 MED13 LUM CDC42EP4 KPNA2 KCNN2 ZEB2 CYB5R2 KRT15 WWTR1 FARSA TCTA CACNA1D SLIT2 ZMIZ1 TEX10 CXCL9 PPIB HAS2 HMGB1 HLF AQP3 DLC1
KANK1 MAGEA3 NAV2 CDC20 FAM13A CTSW BBOX1 MMP7 MSN KLK2 CXCL12 ZNF395 SYNM RAB25 MCM7 IKZF1 ETS2 FEZ2 CCN3 CNTNAP2 CPS1 AKAP7 RPS4Y1 CNPY3 COL4A6
MAP7 RIPK4 CX3CL1 NT5DC2 SMC3 TLE4 POSTN FILIP1L CASP7 MAF SLC33A1 MAGEA1 C2CD5 ACADVL NR0B1 EPN2 NDC80 GTF2H3 PCF11 SORL1 IFRD2 MEIS1 ESR1 CBR3 HNRNPM
DHRS11 CCNA2 CLDN3 ACSM3 LDOC1 FZD2 ATP6V0D1 ERAP2 PIM1 EPHX3 PNMA8A CEBPZ PLEKHM1 KRT14 TIMM22 EXT1 HTATSF1 DDX39A RTN1 GPM6B ZNF160 BMP2 PER3 FANCL AHNAK2
HSPB8 LEPROT GLIPR1 PNISR MAGEA12 SFRP1 CXCL11 JPT2 SIRT3 CAPN2 STIP1 PRKCB ST6GALNAC5 CXCL13 BAHCC1 HOOK2 DNM1L LSS KLHL9 CRK GRIA2 TRPS1 TCIM SIK1 IRS2
GRP TRIM2 WDR7 JMJD6 UBE2G2 CX3CR1 SRC NRIP1 FDFT1 HNRNPA1 PCDH9 TNC BHLHE41 BTK MYOF NEBL SQLE RCAN1 CXCL1 KLK5 EIF2S3 LMO3 LGR4 GUCY1A1 ATP8B1
MACF1 KRT7 MAP3K5 SPART MCAM LDLR PRR11 SHTN1 UGDH DNAJC12 PRKCA NCAM1 ZDHHC6 PPP2R2B MOCOS PRUNE2 EIF5A CD8A SLC26A2 LUC7L3 GPD1L TMEM100 GZMA HOXC6 OXTR
PDE8B LAMB3 SRRT GNAI1 AOPEP CALR CALML5 INSIG1 TARP MAGEA6 TIAM1 VLDLR TMEM255A TUBD1 RNF167 ST6GAL1 ANP32B DNMT1 PFKP INTS3 NTRK2 SCUBE2 KLK3 IMPA2 STK32B
NBEA YWHAQ GABRP CELSR2 MSX1 P4HTM ID4 COL4A5 GNLY KRT16 TCF7L2 HOXA5 TACC2 UPF2 EPB41L3 EPCAM CYP24A1 RRS1 HMGCS1 PNN GPNMB BIRC5 LGALS3BP

Down-regulated or lower (247):
PFDN5, KCTD12, UBE2B, PTGS2, SDC2, THBS2, BMP4, NUDT4, GRB14, FLOT1, NT5E, IL1RN, NFKB2, SPATS2L, APOD, PLIN2, TSPAN7, FTSJ1, LCN2, ECI2, CDC42, NDUFB1, GMFG, HLA-DQA1, SERINC5,
TXNDC9, ACTA2, IFI27, TCN1, PDZD8, ACSL4, ASNS, CSTA, COL6A2, RBP1, CST3, BIRC3, CNN2, NDUFA3, ARG1, MAOA, NAMPT, TMEM87A, CHAC1, FABP5, REG1A, CGRRF1, PEG3, COMP, MRPS33,
ICA1, SERPINF1, THY1, PTX3, JAM2, BPHL, CDK16, SYT1, SERPINA7, LAMTOR3, SERF2, VOPP1, AP1S2, AK4, GDF15, STK17A, SNX7, RAB21, CXCL2, SPINK1, PLAUR, COQ8A, GNG5, COLEC11, GOLT1B,
NUSAP1, RSL24D1, ALCAM, FPR1, CAMK2N1, GPX2, SLC38A2, HEBP2, S100A2, ARPC3, ACTN1, ID3, SUCO, F5, RHOB, DDX42, DKK1, CXCL8, CHPT1, FGFR3, LEF1, PCNA, ELOB, LYRM1, RPS6KA2,
DPEP1, SST, DYRK3, SPRY1, CCL2, IFI6, CEMIP, S100P, CA12, HEBP1, SULT1C2, HSDL2, SGCE, DMBT1, GUK1, SNAP23, INHBB, IL1R1, LIMS1, STAM, KRT23, TRIM8, MAP4K4, ALDH4A1, PTK2,
GYPC, NTAN1, PPDPF, RPIA, ALB, F13A1, MT1E, FKBP1B, FABP1, GSTO1, FUT8, PHLDA1, DHRS2, TFF3, RRAS, TAF10, MARCKS, RPL36, ISG15, LSM5, TMEM126B, HOXB7, METRN, PRR4, RPS27L,
DUOX2, RAD23B, WIPF2, GRB10, CXCL5, DUSP11, IGFBP2, NECAP1, BIRC2, RELB, HSBP1, BEX1, ACD, POPDC3, BAG2, SH3GLB1, TRAPPC2L, HACD1, SMCO4, FST, MAP1LC3B, IMPA1, RGCC, TSC22D3, NMRK1,
NCF2, FGFR4, ELK3, HAL, FEZ1, MAOB, FUCA1, HMGA2, JAG1, CTNNAL1, PPARG, GLUL, RANBP9, ACOT13, TSPAN8, MAN1A1, COX7A1, RWDD1, CRIP1, BPI, ZBTB18, RGS10, CEACAM8, TMEM258, ISCU,
UBE2E1, ENPP1, DEFA4, PFDN4, MDK, COXFA4, IPO13, TPM4, PVALB, TMEM14B, NGRN, IQGAP1, CIB1, NMU, C2, IFT25, ATP6V1D, STK39, CD48, CCL20, TUBB2A, LYPLA1, RBM3, PAH, AP3S1,
PLA2G2A, CTBS, TMEM204, SCNN1A, SERPINE2, SESN1, PDPN, MXRA5, BCAT1, PLBD1, SOAT1, NQO2, ABAT, TM4SF4, AREG, FBN1, MFAP5, SLC2A10, S100A10, CEACAM6, STATH, RPA3
